# CRCGN017_MCF10A.WT.HP_24H:F24

Organism: Homo sapiens
Source: Harmonizome dataset Carcinogenome Chemical Perturbation Carcinogenicity Signatures
Set type: small molecule perturbation
Association: gene-small molecule perturbation associations by differential expression of gene following small molecule perturbation
Measurement: gene expression by L1000 assay

methotrexate 11.04 um perturbation at 24 h in MCF10A.WT.HP (Carcinogenome)

Increased expression (139):
- ABCC5 (ATP binding cassette subfamily C member 5)
- CDPF1 (cysteine rich DPF motif domain containing 1)
- SPAG4 (sperm associated antigen 4)
- ZW10 (zw10 kinetochore protein)
- WIF1 (Wnt inhibitory factor 1)
- AGR2 (anterior gradient 2, protein disulphide isomerase family member)
- CNRIP1 (cannabinoid receptor interacting protein 1)
- COMP (cartilage oligomeric matrix protein)
- CIAO3 (cytosolic iron-sulfur assembly component 3)
- FKBP14 (FKBP prolyl isomerase 14)
- RGS2 (regulator of G protein signaling 2)
- EDEM1 (ER degradation enhancing alpha-mannosidase like protein 1)
- DDB2 (damage specific DNA binding protein 2)
- IKBKE (inhibitor of nuclear factor kappa B kinase subunit epsilon)
- FDXR (ferredoxin reductase)
- COL11A1 (collagen type XI alpha 1 chain)
- EPHA2 (EPH receptor A2)
- LRP10 (LDL receptor related protein 10)
- ACAA1 (acetyl-CoA acyltransferase 1)
- GSAP (gamma-secretase activating protein)
- ZMAT3 (zinc finger matrin-type 3)
- JMJD7 (jumonji domain containing 7)
- INPP1 (inositol polyphosphate-1-phosphatase)
- ALDH4A1 (aldehyde dehydrogenase 4 family member A1)
- AMDHD2 (amidohydrolase domain containing 2)
- HBB (hemoglobin subunit beta)
- CCP110 (centriolar coiled-coil protein 110)
- TNFRSF14 (TNF receptor superfamily member 14)
- IRAK4 (interleukin 1 receptor associated kinase 4)
- SUGCT (succinyl-CoA:glutarate-CoA transferase)
- IER3 (immediate early response 3)
- RECQL (RecQ like helicase)
- TRIM22 (tripartite motif containing 22)
- ST6GALNAC2 (ST6 N-acetylgalactosaminide alpha-2,6-sialyltransferase 2)
- LOXL1 (lysyl oxidase like 1)
- APOBEC3C (apolipoprotein B mRNA editing enzyme catalytic subunit 3C)
- HAGH (hydroxyacylglutathione hydrolase)
- CYB5R1 (cytochrome b5 reductase 1)
- SPSB3 (splA/ryanodine receptor domain and SOCS box containing 3)
- STN1 (STN1 subunit of CST complex)
- FASN (fatty acid synthase)
- DTX2 (deltex E3 ubiquitin ligase 2)
- NTM (neurotrimin)
- TM7SF3 (transmembrane 7 superfamily member 3)
- BAX (BCL2 associated X, apoptosis regulator)
- POLD4 (DNA polymerase delta 4, accessory subunit)
- SFI1 (SFI1 centrin binding protein)
- NAGK (N-acetylglucosamine kinase)
- RFNG (RFNG O-fucosylpeptide 3-beta-N-acetylglucosaminyltransferase)
- BIRC7 (baculoviral IAP repeat containing 7)
- BCL7B (BAF chromatin remodeling complex subunit BCL7B)
- CEP131 (centrosomal protein 131)
- TBC1D8B (TBC1 domain family member 8B)
- CRELD1 (CRELD disulfide isomerase 1)
- SIGLEC15 (sialic acid binding Ig like lectin 15)
- GPR87 (G protein-coupled receptor 87)
- PICK1 (protein interacting with PRKCA 1)
- NFATC3 (nuclear factor of activated T cells 3)
- PTGS2 (prostaglandin-endoperoxide synthase 2)
- HPS4 (HPS4 biogenesis of lysosomal organelles complex 3 subunit 2)
- CLN8 (CLN8 transmembrane ER and ERGIC protein)
- MGMT (O-6-methylguanine-DNA methyltransferase)
- S1PR4 (sphingosine-1-phosphate receptor 4)
- RHCG (Rh family C glycoprotein)
- EPS8L2 (EPS8 signaling adaptor L2)
- FOS (Fos proto-oncogene, AP-1 transcription factor subunit)
- PGAP6 (post-GPI attachment to proteins 6)
- NUDT18 (nudix hydrolase 18)
- PHLDA3 (pleckstrin homology like domain family A member 3)
- AEN (apoptosis enhancing nuclease)
- ZNF76 (zinc finger protein 76)
- OR7A5 (olfactory receptor family 7 subfamily A member 5)
- ACADS (acyl-CoA dehydrogenase short chain)
- TSPAN6 (tetraspanin 6)
- PLAU (plasminogen activator, urokinase)
- PLCH2 (phospholipase C eta 2)
- GCHFR (GTP cyclohydrolase I feedback regulator)
- PNKP (polynucleotide kinase 3'-phosphatase)
- COXFA4L2 (cytochrome c oxidase hypoxia associated subunit FA4L2)
- MICALL2 (MICAL like 2)
- CCN2 (cellular communication network factor 2)
- GALT (galactose-1-phosphate uridylyltransferase)
- CHRNG (cholinergic receptor nicotinic gamma subunit)
- SLC25A22 (solute carrier family 25 member 22)
- CHIC2 (cysteine rich hydrophobic domain 2)
- FHIP2B (FHF complex subunit HOOK interacting protein 2B)
- SPATA20 (spermatogenesis associated 20)
- SYTL2 (synaptotagmin like 2)
- PGLYRP1 (peptidoglycan recognition protein 1)
- KLHL36 (kelch like family member 36)
- ITM2B (integral membrane protein 2B)
- CIDEB (cell death inducing DFFA like effector b)
- DYRK3 (dual specificity tyrosine phosphorylation regulated kinase 3)
- UBA7 (ubiquitin like modifier activating enzyme 7)
- STK38 (serine/threonine kinase 38)
- KRT13 (keratin 13)
- ULBP2 (UL16 binding protein 2)
- DSE (dermatan sulfate epimerase)
- DUSP14 (dual specificity phosphatase 14)
- ETHE1 (ETHE1 persulfide dioxygenase)
- ACAP1 (ArfGAP with coiled-coil, ankyrin repeat and PH domains 1)
- RIOK3 (RIO kinase 3)
- MDM2 (MDM2 proto-oncogene)
- VDR (vitamin D receptor)
- INKA2 (inka box actin regulator 2)
- CADM1 (cell adhesion molecule 1)
- DAPL1 (death associated protein like 1)
- POMGNT1 (protein O-linked mannose N-acetylglucosaminyltransferase 1 (beta 1,2-))
- CIRBP (cold inducible RNA binding protein)
- FCHSD2 (FCH and double SH3 domains 2)
- MAB21L4 (mab-21 like 4)
- FIS1 (fission, mitochondrial 1)
- HCFC2 (host cell factor C2)
- FHL2 (four and a half LIM domains 2)
- DRAM1 (DNA damage regulated autophagy modulator 1)
- SCCPDH (saccharopine dehydrogenase (putative))
- MYBL2 (MYB proto-oncogene like 2)
- STAP2 (signal transducing adaptor family member 2)
- TNFRSF12A (TNF receptor superfamily member 12A)
- RING1 (ring finger protein 1)
- PIGQ (phosphatidylinositol glycan anchor biosynthesis class Q)
- MMP13 (matrix metallopeptidase 13)
- CENPM (centromere protein M)
- SLC25A1 (solute carrier family 25 member 1)
- PSMB9 (proteasome 20S subunit beta 9)
- SLC45A2 (solute carrier family 45 member 2)
- POMC (proopiomelanocortin)
- BTN2A2 (butyrophilin subfamily 2 member A2)
- MEGF6 (multiple EGF like domains 6)
- RAD51AP1 (RAD51 associated protein 1)
- GLTP (glycolipid transfer protein)
- PLA2G15 (phospholipase A2 group XV)
- FGD6 (FYVE, RhoGEF and PH domain containing 6)
- TMEM134 (transmembrane protein 134)
- TTC12 (tetratricopeptide repeat domain 12)
- SLC16A8 (solute carrier family 16 member 8)
- AEBP1 (AE binding protein 1)
- ABHD11 (abhydrolase domain containing 11)
- TRAK2 (trafficking kinesin protein 2)

Decreased expression (156):
CDC20, PLK1, UBE2C, PSRC1, KIF20A, TOP2A, HMG20B, CCNB2, AURKA, DNAJA3, NCAPD2, PPIC, CDC25B, MT2A, CCNB1, KIF14, HMMR, MT1X, MTERF3, CAB39, PHOSPHO2-KLHL23, KIF4A, DEPDC1, LBR, CDCA8,
NOLC1, CCT5, PIMREG, INTS8, FKBP4, WASF3, SLC5A6, TSEN2, CDK1, NEK2, CENPA, ASPM, PTTG1, AGO2, RUVBL1, TPX2, CCNA2, TROAP, FASTKD5, BIRC5, HSPA1A, CDCA3, TOMM34, WDR3, HJURP,
EBNA1BP2, RBM6, CDC25C, RNF4, HMGB3, VAPA, ANKRD27, MRPS30, DNTTIP2, EMC8, HS2ST1, CD81, SAFB, TXNRD1, NUSAP1, NOP16, DARS2, TLCD3A, DLGAP5, AHCTF1, CUL4A, HOXA5, RPIA, DPH2, MT1H,
UBR5, HEATR1, LARP1, NRF1, TWNK, RPP38, DNAAF2, SDAD1, PODXL, IRAK1, UBE2S, MAGEA2B, CDKN1B, NUP93, TACC3, YES1, MT1E, SNRPB2, RRS1, DCP1A, TCERG1, RSBN1, SETBP1, YKT6, GTF2E1,
HNRNPM, TSC22D1, KPNA2, LARS2, NES, CHRDL1, LPL, KIF18A, PRC1, RAB20, PUF60, DKC1, CCNF, MT1F, BMS1, MT1G, NDC80, MRPL37, SRSF2, NECTIN3, URB2, COX10, DDX27, TXLNG, CSAG2,
PHF20, PDE8A, KHDC4, SPAG5, CIAPIN1, JMJD6, OSBPL11, LAMB1, NSD2, FNBP1L, ANKRD10, SPTSSA, MKI67, NCOA6, NUFIP1, BANP, SMARCC1, NQO1, MAGEA6, NOL9, RBM12B, POGK, PSMC4, C2CD2, MPZL1,
PBX1, GPSM2, KIF22, SSB, CETN3, CDKN3
